CPC020 VCAP 24H-mirtazapine-10.0
Homo sapiens, Enrichr library LINCS L1000 Chem Pert

Set type: genes differentially expressed after treatment with a drug or compound
Resource: https://clue.io/

Up-regulated or higher (63):
- AAGAB (alpha and gamma adaptin binding protein)
- ABCA5 (ATP binding cassette subfamily A member 5)
- ABCA6 (ATP binding cassette subfamily A member 6)
- ACSBG1 (acyl-CoA synthetase bubblegum family member 1)
- ADCY9 (adenylate cyclase 9)
- ADCYAP1 (adenylate cyclase activating polypeptide 1)
- ADH5 (alcohol dehydrogenase 5 (class III), chi polypeptide)
- APBB2 (amyloid beta precursor protein binding family B member 2)
- APOBR (apolipoprotein B receptor)
- ARFGAP2 (ARF GTPase activating protein 2)
- ARID5B (AT-rich interaction domain 5B)
- ASGR1 (asialoglycoprotein receptor 1)
- ATF7IP (activating transcription factor 7 interacting protein)
- ATOSB (atos homolog B)
- ATRX (ATRX chromatin remodeler)
- BAIAP2 (BAR/IMD domain containing adaptor protein 2)
- BMP7 (bone morphogenetic protein 7)
- CAPN6 (calpain 6)
- CCDC144A (coiled-coil domain containing 144A)
- CCHCR1 (coiled-coil alpha-helical rod protein 1)
- CD84 (CD84 molecule)
- CELA2B (chymotrypsin like elastase 2B)
- CFH (complement factor H)
- CLCN7 (Cl-/H+ antiporter 7)
- CLCNKB (chloride voltage-gated channel Kb)
- CYLD (CYLD lysine 63 deubiquitinase)
- CYP2R1 (cytochrome P450 family 2 subfamily R member 1)
- DNAJC9 (DnaJ heat shock protein family (Hsp40) member C9)
- DNMT3L (DNA methyltransferase 3 like)
- DPM2 (dolichyl-phosphate mannosyltransferase subunit 2, regulatory)
- DR1 (down-regulator of transcription 1)
- F11R (F11 receptor)
- FERMT2 (FERM domain containing kindlin 2)
- GFAP (glial fibrillary acidic protein)
- GPR161 (G protein-coupled receptor 161)
- HPRT1 (hypoxanthine phosphoribosyltransferase 1)
- IFNA2 (interferon alpha 2)
- IGFBP1 (insulin like growth factor binding protein 1)
- INF2 (inverted formin 2)
- ING1 (inhibitor of growth family member 1)
- KARS1 (lysyl-tRNA synthetase 1)
- KATNA1 (katanin catalytic subunit A1)
- KCNJ13 (potassium inwardly rectifying channel subfamily J member 13)
- KCNJ14 (potassium inwardly rectifying channel subfamily J member 14)
- ME2 (malic enzyme 2)
- MIA2 (MIA SH3 domain ER export factor 2)
- MNAT1 (MNAT1 component of CDK activating kinase)
- MOG (myelin oligodendrocyte glycoprotein)
- NCK2 (NCK adaptor protein 2)
- NOTCH1 (notch receptor 1)
- NPRL3 (NPR3 like, GATOR1 complex subunit)
- NUP210 (nucleoporin 210)
- P2RY13 (purinergic receptor P2Y13)
- PAFAH1B1 (platelet activating factor acetylhydrolase 1b regulatory subunit 1)
- PLS1 (plastin 1)
- PSMB5 (proteasome 20S subunit beta 5)
- SHTN1 (shootin 1)
- SLCO5A1 (solute carrier organic anion transporter family member 5A1)
- SOS2 (SOS Ras/Rho guanine nucleotide exchange factor 2)
- TIMM44 (translocase of inner mitochondrial membrane 44)
- TRAPPC6A (trafficking protein particle complex subunit 6A)
- TUBB6 (tubulin beta 6 class V)
- UBE2J1 (ubiquitin conjugating enzyme E2 J1)

Down-regulated or lower (125):
ABHD2, ACOT13, ADAM5, ADCY1, ADRB2, ADSS2, AKT1, ALAD, AMD1, ANKHD1, ANKRD12, ANKRD27, ANO10, ANXA3, AP1S1, APAF1, APPBP2, ARAP3, ARF6, ARHGAP26, ARHGDIB, ARHGEF40, ARL1, ARMC8, ARSB,
ASB1, ASS1, ASTN1, ATN1, ATP5MJ, ATP6V1D, ATP8B2, AZGP1, BAD, BCKDHB, BCL6, BTN3A1, C6orf62, CASP10, CCNC, CD47, CD84, CD86, CDC16, CDH18, CDKL5, CDKN2A, CDKN2D, CES3, CHIC2,
CHML, CIAO3, CLK4, COA1, COL4A6, COL5A1, CRNN, DBN1, DCAKD, DDX27, DEGS1, DENR, DPY19L2P2, DUSP3, EGFR, FERMT2, FGF18, FGFR2, FGFR3, FOLH1, FRAT2, FUBP1, FUT2, GABRG2, GABRR2,
GATA3, GDF2, GFI1B, GFPT1, GK, GMIP, GNB3, GPATCH3, GPM6A, GRK3, GTPBP4, GUCY1A2, H2AC8, H2BC5, HGF, HNRNPC, HTR3A, IFNGR1, IGHA1, IL1B, IREB2, IRF1, KIF14, KIFBP, KNOP1,
LAGE3, LINC00652, MYL9, NALF2, NOLC1, NPAS2, NUP133, OXCT1, PAFAH1B3, PIP4K2B, PLEKHH3, PRAMEF11, PSME2, PSMG1, REEP5, RRP12, SMNDC1, SPTAN1, STAT5B, TAF6, TGFBR2, TIMM17B, TRAPPC13, WASF3, ZC2HC1C
